Set: CRCGN012_HEPG2_24H:H12
Species: Homo sapiens
Database: Harmonizome dataset Carcinogenome Chemical Perturbation Carcinogenicity Signatures
Description: BRD-K88965984 1.25 um perturbation at 24 h in HEPG2 (Carcinogenome)
Set type: small molecule perturbation
Association: gene-small molecule perturbation associations by differential expression of gene following small molecule perturbation
Measurement: gene expression by L1000 assay

Increased expression (39):
HERC6, ADRB2, TIAM1, CSK, VPS28, STIMATE, E2F2, NMU, RPP38, DYNLT3, P4HTM, UBQLN2, CXCL2, ST3GAL5, ABCC5, PEX11A, BZW2, CIAO3, MYLK, EPN2, PLS1, MOK, PPARG, MINDY1, CHMP6,
CYCS, CCNF, NUDT9, PDLIM3, NOSIP, NFATC4, DYRK3, FAM184A, GNAI1, LPAR2, HBD, ZNF778, IFI44L, PRR15L

Decreased expression (29):
- CNDP2 (carnosine dipeptidase 2)
- CASP7 (caspase 7)
- SLC35F2 (solute carrier family 35 member F2)
- OXA1L (OXA1L mitochondrial inner membrane insertase)
- HERPUD1 (homocysteine inducible ER protein with ubiquitin like domain 1)
- ITGAE (integrin subunit alpha E)
- VAT1 (vesicle amine transport 1)
- SMNDC1 (survival motor neuron domain containing 1)
- ST6GALNAC2 (ST6 N-acetylgalactosaminide alpha-2,6-sialyltransferase 2)
- IARS2 (isoleucyl-tRNA synthetase 2, mitochondrial)
- LDHD (lactate dehydrogenase D)
- NT5DC2 (5'-nucleotidase domain containing 2)
- PLEKHJ1 (pleckstrin homology domain containing J1)
- KDM3A (lysine demethylase 3A)
- RBM6 (RNA binding motif protein 6)
- ITGB1BP1 (integrin subunit beta 1 binding protein 1)
- ZMIZ1 (zinc finger MIZ-type containing 1)
- SLC7A5 (solute carrier family 7 member 5)
- GLOD4 (glyoxalase domain containing 4)
- RNF167 (ring finger protein 167)
- IPO13 (importin 13)
- TM9SF3 (transmembrane 9 superfamily member 3)
- NRIP1 (nuclear receptor interacting protein 1)
- FIS1 (fission, mitochondrial 1)
- CDC25B (cell division cycle 25B)
- ACADS (acyl-CoA dehydrogenase short chain)
- MAPK13 (mitogen-activated protein kinase 13)
- CD320 (CD320 molecule)
- P2RX5 (purinergic receptor P2X 5)
